CPC019 PC3 24H-BRD-K71303366-10.0
Homo sapiens, Enrichr library LINCS L1000 Chem Pert

Set type: genes differentially expressed after treatment with a drug or compound
Resource: https://clue.io/

Up-regulated or higher (40):
- CA4 (carbonic anhydrase 4)
- CYP2R1 (cytochrome P450 family 2 subfamily R member 1)
- MAP4K1 (mitogen-activated protein kinase kinase kinase kinase 1)
- KCNC3 (potassium voltage-gated channel subfamily C member 3)
- ITIH3 (inter-alpha-trypsin inhibitor heavy chain 3)
- NOS3 (nitric oxide synthase 3)
- BIN3-IT1 (BIN3 intronic transcript 1)
- GREM1 (gremlin 1, DAN family BMP antagonist)
- IL27RA (interleukin 27 receptor subunit alpha)
- SIRT3 (sirtuin 3)
- PLS1 (plastin 1)
- HIC2 (HIC ZBTB transcriptional repressor 2)
- PPP2R5D (protein phosphatase 2 regulatory subunit B'delta)
- HNRNPH3 (heterogeneous nuclear ribonucleoprotein H3)
- PRR5 (proline rich 5)
- IGF1R (insulin like growth factor 1 receptor)
- ETV2 (ETS variant transcription factor 2)
- ATF1 (activating transcription factor 1)
- HDAC6 (histone deacetylase 6)
- DICER1 (dicer 1, ribonuclease III)
- GTPBP8 (GTP binding protein 8)
- FERMT2 (FERM domain containing kindlin 2)
- SMARCA4 (SWI/SNF related BAF chromatin remodeling complex subunit ATPase 4)
- GFAP (glial fibrillary acidic protein)
- ATXN10 (ataxin 10)
- VPS26C (VPS26 endosomal protein sorting factor C)
- CTRB2 (chymotrypsinogen B2)
- SNHG20 (small nucleolar RNA host gene 20)
- ATP6V0C (ATPase H+ transporting V0 subunit c)
- ARHGAP19 (Rho GTPase activating protein 19)
- EI24 (EI24 autophagy associated transmembrane protein)
- ZC3H7B (zinc finger CCCH-type containing 7B)
- CCDC144A (coiled-coil domain containing 144A)
- PHGDH (phosphoglycerate dehydrogenase)
- APOE (apolipoprotein E)
- PPARG (peroxisome proliferator activated receptor gamma)
- ABI2 (abl interactor 2)
- GBE1 (1,4-alpha-glucan branching enzyme 1)
- BLM (BLM RecQ like helicase)
- ADAR (adenosine deaminase RNA specific)

Down-regulated or lower (15):
- ANXA11 (annexin A11)
- ASGR2 (asialoglycoprotein receptor 2)
- ATP6V0A2 (ATPase H+ transporting V0 subunit a2)
- CADM4 (cell adhesion molecule 4)
- CNOT4 (CCR4-NOT transcription complex subunit 4)
- CNPY2 (canopy FGF signaling regulator 2)
- CRB1 (crumbs cell polarity complex component 1)
- EED (embryonic ectoderm development)
- GUCY1A2 (guanylate cyclase 1 soluble subunit alpha 2)
- JMJD6 (jumonji domain containing 6, arginine demethylase and lysine hydroxylase)
- NRG1 (neuregulin 1)
- RFC2 (replication factor C subunit 2)
- STAT5B (signal transducer and activator of transcription 5B)
- TIMM17B (translocase of inner mitochondrial membrane 17B)
- TSPAN4 (tetraspanin 4)
